CSNK1D knockdown 96h HA1E
Homo sapiens, Enrichr library L1000 Kinase and GPCR Perturbations

Set type: genes differentially expressed after knockdown, knockout, mutation or overexpression of the named gene
Resource: https://clue.io/

Up-regulated or higher (300):
EXTL1, ANKRD27, RFX3, DEPDC5, CSF2, IFNA2, OR3A2, TAOK2, PHKG1, EGLN2, ZNF276, TRBV10-2, ZNF155, LINC03124, OSTF1, TSPY1, TMEM121, DCAKD, MAGEC2, HABP4, UBXN7, HTR7P1, RASA3, S1PR5, SCNM1,
DYRK1B, TAS2R14, HSPA4, CDH20, TREH, OR1F2P, ADORA1, GDF11, PCDHGA11, VPS9D1, CRTC1, HLA-DOA, PTPN4, NPRL2, NAA60, BAZ2A, TRAK1, RPE65, NPAS3, PPARD, SENP5, MAL, EFCAB14, L3MBTL1, RNF25,
CDK12, KCTD17, LASP1, APOBEC3F, SMG6, VPS39, KCNA4, CLEC4M, ZNF282, AP4E1, RGS6, MTMR8, HYDIN, MAGEB3, ASTN1, PLCB2, GTF3C5, CDC16, HERC1, NDUFAF7, OR7A17, BRF1, AAK1, KDM5A, WNT6,
CTDSP1, FRMD4B, SLC6A11, SLC22A6, XCR1, KMT2D, SLC26A1, NOS1, MFAP3L, NLGN3, STK25, TCL6, CYLC1, MSI1, FOXC2, GJC2, S1PR2, SDHB, SLC6A13, PCDHA3, CYP2U1, AFF3, PTGS2, WRNIP1, ATF7,
SMPD1, DNAH9, SPATA31C2, BFSP2, SPP1, BMPR2, SLC2A4, RNLS, IL18R1, SRSF11, DRICH1, ADPRH, OR1E1, OR10H1, RBM34, SSTR1, MAP1A, MORC2, MYO5A, SSH3, ESPN, TBX21, MTCH1, OR7C1, HES2,
BCL2L10, PVT1, KLF17P1, THRA, OR2H1, FER1L4, TBC1D13, LIN37, RPS15, PDE1C, PURG, LRP6, KIR3DX1, CERNA1, LHX1, PDZD7, MIP, FAM110D, OR2F1, ODAD2, MAST2, ERC2-IT1, CNOT2, PLA2R1, SLCO1A2,
LOC100131298, MPPED1, GUCA1A, RGL2, YEATS2, TBX6, EXO5, FAM168A, TAS2R13, KIF2A, SQOR, INVS, NPFF, HLA-DRB4, ZBTB14, ATXN8OS, TEX41, WSCD1, BAK1, SYT12, NCR2, RPL13, CCDC28B, ZRSR2, KRT84,
CADM4, MKRN3, AKIRIN2-AS1, GDF9, KCNC2, FLJ11710, DTNA, PLCL2, MYO15A, FAM182A, BTRC, SERPINA3, BTG4, ZNF174, ALX3, COL8A1, ISG20L2, PREX2, BAZ2B, PDGFB, GPR176, PSG11, LOC646934, P3H3, CROCC,
CRYBB2P1, STK38, PCDHA5, TIAL1, P2RX3, HDLBP, RPL23AP32, RFX7, LOC100134713, BTN2A3P, TRIM62, CCDC88C, ZNF510, GUCY2F, POFUT2, TMOD2, SPART, APBA1, PCDHA2, TPI1, PFKFB4, NSD3, NPY4R, IGHA1, GMEB2,
CLDN9, EDRF1, CHRNE, SNX13, PGP, PI4KB, ESS2, WNT2B, KIR2DL1, SLC12A4, SCIN, ACOT8, TEC, PLCB3, KCNIP1, KLF12, ADCY9, IKBKB, SLC12A3, NF2, AXIN1, FUT5, HUS1, NDUFAF5, MACF1,
RARB, IL22, PIK3C3, GRIA3, SIGLEC8, NECTIN1, MCF2, SLC5A7, NCBP1, MMS19, KLHL35, HPS1, SEC31B, PIAS2, TNFAIP1, IFNA6, TMEM115, EDC4, RPL7, CBR1, MEGF8, HCN2, DENND6B, H2AC15, GALR1,
TUBA8, ABCD4, RAB40A, OTOF, PIP4K2B, SNX29, CACNG1, QSER1, GBX1, ADAMTS6, HOOK2, C10orf95, SLC34A1, INPP4A, NTN3, MAPK4, ZZEF1, ADCYAP1R1, KLHL20, PHLDB1, POLG, MAFB, COLQ, SNAPC4, RNF8

Down-regulated or lower (300):
ACADS, ACO1, ACTL6B, ACTR5, ADAM15, ADCYAP1, ADGRE3, ADGRG3, AGFG2, AIMP1, AKAP6, AMPD3, ANKRD12, API5, ARR3, ATG10, ATG12, AURKA, AZGP1P1, BANF1, BAX, BAZ1B, BDKRB2, BIRC5, BLTP3B,
BRCA1, BRCA2, BRD8, BRIP1, BRSK2, BSN, BUB1, C1orf159, C5AR2, CADPS, CASP8AP2, CASP9, CBR4, CCDC15, CCDC186, CCNA2, CCNB2, CCR4, CDC20, CDC25C, CDC42EP4, CDK1, CDX2, CEACAM3, CENPO,
CEP162, CEP43, CHD5, CHRNA6, CHTOP, CKS1B, CNGB3, CNTRL, COIL, CPSF6, CSDC2, CTC1, CTCF, CXXC4, CZIB, DARS2, DCTN4, DHODH, DIO2, DLGAP2, DNMT1, DSCR4, DYRK1A, EEF2KMT, ELAC1,
ENOX2, ENY2, EPOR, EYA3, F10, FAH, FAM114A2, FAM76A, FAM86C1P, FANCG, FBXL4, FBXO5, FCAR, FOXE3, FUS, G3BP1, GABRG3, GAD2, GATD3, GFI1B, GJA1, GLE1, GLRX3, GP9, GPATCH4,
GRIK2, GRK2, GRM2, H3-3B, HDAC2, HFE, HMBS, HMMR, HNF4A, HNRNPA0, HNRNPA1, HNRNPA2B1, HNRNPC, HNRNPH1, HNRNPM, HNRNPUL2, HOXA2, IAPP, IBA57, ICA1, ICAM5, IFNAR2, IGHG1, IGSF9B, IL17RC,
IL21, IL23A, INCENP, INHA, INPP1, INTS15, KAT8, KCNAB2, KCNAB3, KDM4C, KDM6B, KEL, KIAA0586, KIF15, KIF22, KRT19P2, LFNG, LINC01963, LMNB1, LMTK2, LOC100506571, LRRC41, LTF, MADCAM1, MAGOH2P,
MAPK8, MAST1, MC5R, MED18, MED25, METTL13, METTL2B, METTL5, MGAT5, MIR600HG, MLLT10, MOGAT2, MRPS18C, MRPS27, MTREX, MYCNOS, NELFA, NENF, NGDN, NMT1, NOCT, NOL10, NPHP1, NR2F6, NTSR1,
NUDT7, NUP155, NUP160, NUP188, NUP54, NUSAP1, OAZ3, OGFOD2, OGFOD3, ONECUT1, OR1A1, PAM16, PANK3, PARP1, PARP2, PCDHA9, PCGF1, PHAF1, PIGA, PIGO, PIK3CB, PLK4, PMCHL1, PNLIPRP1, PNO1,
POLRMT, PPCDC, PRIM1, PRKN, PRPH2, PRSS53, PTBP1, PTGER1, PTGES3, QTRT1, RBM22, RBM48, RCC1, REEP5, REG1CP, REL, RFPL2, RFPL3, RHD, RMND5B, RNF185, RPGRIP1, RPS14, RREB1, RSU1,
RTEL1, RUNX1, RUSF1, SARDH, SARS2, SEC14L4, SEMA4G, SETD4, SFRP5, SH2D3A, SHB, SIGLEC5, SLC11A1, SLC25A21, SLC30A4, SLC38A3, SLC49A3, SLC5A4, SLC66A3, SLC68A1, SLC8B1, SMCHD1, SMIM8, SMYD5, SNRNP35,
SOCS3, SPN, SRCAP, SRSF2, STAP2, STOML2, STXBP5L, SUPT16H, TAF4, TAF6L, TBC1D8, TCOF1, TES, TEX13A, TIMELESS, TIMM50, TM9SF1, TMEM209, TNKS, TOP3A, TOX4, TRAFD1, TROAP, TTC1, TTC12,
TTC19, TTC31, TTK, TUBB6, TXNDC15, ULBP1, USP48, VDR, VPS16, VPS28, WAC, WDR59, WRAP53, XIST, XRCC6, YTHDC2, ZBTB5, ZBTB7B, ZC3H3, ZCCHC4, ZNF391, ZNF75D, ZNF764, ZNF839, ZSCAN12
